# Sired Chronically Alcohol Conception GSE117559 1

Organism: Mus musculus
Source: Enrichr library RNAseq Automatic GEO Signatures Mouse
Set type: genes differentially expressed between conditions of a GEO RNA-seq study

Up-regulated or higher (250):
4930562C15Rik, 9930111J21Rik2, A330044P14RIK, Aadac, Abcg2, AC139131.1, Acer3, Adgrv1, Akr1c12, Akr1c6, Akr1e1, Apol7e, Asb18, Atat1, Atp6-ps, Baz1a, Bbln, BC005561, Bin2, C1qa, C1qc, C6, Capn8, Ccdc148, Ccl24,
Cd200r2, Ces2c, Cfp, Chadl, Cib2, Cldn34c1, Clec2d, Clec4f, Clstn3, Cntn3, Col4a2, Cpa6, Crybg3, Csf1r, Csprs, Cybb, Cyp2d9, Cyp4a12a, Cyp4a12b, Cyp7b1, Cyth4, Dab2, Dcstamp, Dct, Dgke,
Dio1, Dpp10, Dpysl2, Elovl3, Enah, Epsti1, Erbb4, Ero1b, F830016B08Rik, Fam124a, Fbxo33, Fcer1g, Fcgr4, Fcna, Fgd4, Folr2, Foxa3, Foxp2, Gabrb3, Gatm, Gemin4, Ggta1, Cycs, Gm10563, Gm12879,
Gm13233, Gm17131, Gm17132, GM17555, Gm18635, GM21750, Gm21992, Gm28437, Gm28661, Gm29013, Gm29216, Gm37515, Gm3755, Gm38392, Gm42785, Gm42927, Gm43302, Gm43540, Gm43960, Gm44578, Gm45038, Gm4924, Gm5111, Gm527, Gm5316,
Gm5403, Gm5431, Gstp2, Hdac9, Hes7, Hspa1a, Ifi203, Igsf6, Il10ra, Itk, Kcna2, Kmt2e, Lair1, Lgals1, Lilra5, Lrrc7, Ltc4s, Ly6m, Mblac2, Mbtd1, Mcmdc2, Med12l, Mmachc, Mndal, mt-Atp6,
mt-Atp8, mt-Co1, mt-Co2, mt-Co3, mt-Cytb, mt-Nd2, mt-Nd3, mt-Nd4, mt-Nd4l, mt-Nd5, mt-Nd6, Mup-ps1, Mup-ps12, Mup-ps13, Mup-ps16, Mup-ps17, Mup-ps19, Mup-ps7, Mup10, Mup11, Mup12, Mup13, Mup14, Mup16, Mup17,
Mup19, Mup2, Mup21, Mup3, Mup15, Mup5, Mup6, Mup7, Mup8, Nat8, Nat8f5, Nat8f6, Ndnf, Ndufaf4, Nkx2-9, Npffr1, Npr2, Nrp1, Oas1a, Obox4-ps1, Olig1, Pclaf, Pgp, Phf20l1, Pik3r5, Pikfyve,
Pira2, Pitx3, Pld4, Plin1, Polq, Ppp1r16b, Ppp1r3b, Ptges3l, Ptgs1, Rarres1, Rhbg, RP24-502D8.3, Rpl22l1, Rpl30-ps10, Rsbn1, Saa2, Samtor, Sdc3, Selenbp2, Serpina12, Sh3gl2, Siglec1, Skint8, Slc11a1, Slc13a3,
Slc15a5, Slc17a8, Slc22a7, Mup1, Slc9a7, Slco1a8, Slfn9, Slitrk2, Smap1, Spi1, Ssh2, Styk1, Sucnr1, Susd4, Tbxas1, Teddm2, Tfap2a, Tfpi2, Themis2, Tigit, Timd4, Tm4sf1, Tm6sf1, Treml4, Trim2,
Trim30b, Tsku, Tulp1, Uap1l1, Ube2u, Uck1, Vsig4, Wfdc17, Zeb2, Zfand4, Zfp1003, Zfp141, Zfp280d, Zfp708, Zfp780b, Zfp82, Zfp932, Zfp938, Zfp976, Zfp991, Zfp992, Zfp993, Zkscan2, Zkscan3

Down-regulated or lower (250):
Garin5a, Bmf, Morc4, Cyp2a4, Gm20458, Akr1c18, Atp5mc2, Mtg1, Tubb4b-ps1, Gm12671, Gm13835, Col4a5, Chpf, R3hdml, Iftap, Ahnak2, Aqp4, Gm19680, Crym, Atp6v0d2, Rpl3, Gm12112, Gm13864, Alyref, Etnk2,
Gm45140, Prelid2, Arhgap18, Gls2, Blmh, B930094E09Rik, Tmem51, Gypc, Cyp2a21-ps, Zfand1, Rab3d, Hsd17b6, Sema3c, Rap1gap, Mlkl, Gm10231, Wdr35, Tent5c, Gm9826, Chmp4c, Asb1, Hps1, Gm9761, Arhgef40, Tm4sf4,
Gpm6a, Vcp-rs, Nfe2l3, Dhrs7, Dnajc12, Slc25a14, Rpl10, R3hcc1, Lamb3, Arsa, Lrsam1, Rdh18-ps, Gm5619, Tha1, Psd4, Ppl, Abcb1a, Tmem181a, Capn10, Acyp2, Igfbp3, Agxt, Fmo3, Arsg, Gm5424,
Vps41, Plek2, Trib3, Sult2a7, As3mt, Tmem98, Mgst3, Azin2, Arrdc4, Gsta2, Adamts13, Patz1, Smyd3, Mppe1, Gm13408, Gm16477, Igha, Misp3, Mtx3, Rpa2, Cdkn1c, Snai2, Gm15710, Foxf1, Gfap,
Gm4724, Pgap3, Trmt112-ps2, Ldha, Gm4459, Yif1a, Cidec, Sds, 2010003K11Rik, Sft2d1, Tusc1, Fth1-ps, Accs, Plekhh2, Ces1c, Sult1a1, Gm9794, Ttc39a, Prkca, Pbx1, Adss1, Phc1, Nphp1, Cryl1, Gm6123,
Hal, Bhmt1b, Gm10052, Mindy4, Plpp5, Mettl15, Gm16332, Slc39a3, Atic, Sox12, Unc93a, Bcl2l11, Vldlr, Sdsl, Cfap36, Rxrg, Eml2, Gm11362, Krt23, Tceal8, Gm11992, Abcd2, 9130401M01Rik, Ubac1, Gm7463,
Gm6863, Slc39a5, Usf2-ps1, Hnmt, Gm14253, Wfdc2, Ier3, Zap70, Tmprss2, Slc6a8, Kng2, Pctp, Rpl7a-ps11, Niban2, Slpi, Dsg1c, Tmtc1, Tm6sf2, Sulf2, Mturn, Cc2d2a, Arhgef16, Fgd1, Glod4, Cdkn2aip,
Ece2, Dact2, Igfbp5, Mst1r, Sh2d4a, Egflam, Nqo1, Pcsk5, Bdh1, Klhl13, Pard6g, Slc22a26, Jade2, Cyp26a1, Mt2, Sack1a, Aig1, Sybu, Gbp2, Cdk5rap1, Cntn2, Srxn1, Ncald, Steap2, Rgs12,
Ptgfrn, Cyp2b9, Prps2, Serpinb8, Ly6d, Rtraf-ps, Mpc1-ps, Slc13a5, Slc41a3, Arl6, Hsd17b13, Hspbp1, Spaca6, Ryr2, Gm17538, Sgce, Mbp, Vmac, Rad23a, Gucy2c, Amdhd1, Pir, Gm14303, Gm8325, Hmgn2,
Gm8226, Cyp3a59, Gimd1, Gpc3, Hebp2, Ptpn13, Tasp1, Cacfd1, Slc7a4, Gm10241, Cyp2s1, Heatr1, Cables1, Slc2a9, Cyp2a22, Plscr1, Unc93a2, Slc22a27, Adck1, Gm10359, Dtd1, Isg20, Ino80c, Il17rb, Gm13597

Study: GSE117559
